Gene set: NFE2L2 KO MOUSE GSE18344 CREEDSID GENE 962
Species: Mus musculus
Database: Enrichr library TF Perturbations Followed by Expression
Study: GSE18344
Set type: genes differentially expressed after knockdown, knockout, mutation or overexpression of the named gene
Resource: http://www.ncbi.nlm.nih.gov/geo/

Up-regulated or higher (241):
Fhl2 Comp Hoxa2 Bex2 Ttn H19 Nap1l5 Sp5 Fhod3 Myh6 Mybpc3 Cyp2e1 Glp1r Mrap Mbp Wdr19 Ryr2 Cxcl3 Tnfsf9 Proz Hamp Slc27a3 Myom2 Tecrl Metap1d
Csrp3 Mybphl Krt5 Prss22 Nppa Trim68 Colgalt2 Nid2 Amhr2 Pdk4 Cidec Ltf Esm1 Cmya5 Elovl6 Cst8 Mcoln3 Srl Mtif3 Cd207 H4c3 Tmem59l Casq2 Scara3 Myl7
Nt5dc2 Clybl Mettl8 Amy1 Ckm Tesk2 Grin2c Baiap2l1 Fabp4 Adtrp Pcdh7 Lgals4 Ppp1r16b Pcp4l1 Ttc21b Aldh1b1 Myh7 Lum Eno3 Ackr1 Pln Ctse Nptx1 Heyl St8sia2
Lmcd1 Pgam2 Cnr1 Negr1 Eln Itgbl1 Spdyaos Galnt15 Slc2a4 Cpt1b Six5 Mrap2 Pla2g4f Itgb1bp2 Fst Tnnt1 C2cd4b Slc25a29 Smpx Sncg Myl3 Tnnt2 Hdhd3 Cyp26b1 Trarg1
Slc27a1 Emc9 Myoz2 Thrsp Dcaf17 Has3 Eno2 Gdf10 Sec16b Cnmd Pygm Omd COX8BP Sybu Prmt8 Cox6a2 Smoc2 Gsn Bex4 Vsig4 Myl4 Aoc3 Map3k6 Gdnf Fbp1
Gstt1 Npy Klhl41 Ccdc122 Me3 Tmem182 Thbs3 Pam Pcp4 Fgf12 Gdpd3 Uts2r L3hypdh H2bc21 Ccl17 Upf1 Fsd2 Pck1 Tnnt3 Cpt1c Folr2 Echdc3 Sgca Bex1 Ighg1
Fasn Snai1 Myl1 Rbp7 Acot1 Adipoq Rbm20 Dmbt1 Slc47a1 Ucp1 Cfd Bche Actn2 Tmod4 Retsat Haus5 Plekhd1 Calml3 Dgat2 St6galnac4 Obscn Tnni3 Gys2 Psca Atp13a4
Mb Lmod2 Sfxn4 Ctsk Sln Rbm45 Rwdd2a Calca Cdh13 Tubb4a Nmnat2 Sox13 Acaca Frem1 Tmem45b Cybrd1 Qpct Kif7 Myom1 C1qtnf3 Nfil3 Slc13a2 Cd163 P2rx5 Zbtb39
Tle6 Mylk3 Flt3 Trim63 Ctdp1 Agpat2 Egfl8 Ndrg4 Cxcl13 Pfkfb1 Cox7a1 Otop1 Baiap3 Spink4 Mlip Corin Retn Tnnc1 Tsacc Popdc2 Cidea Dhrs7c Krt15 Muc16 Trim54
Hmgcs2 Anxa9 Ckmt2 Plin4 Hrc Mrgprf Ldb3 Tcap Morn4 Lmod1 Adig Ephx2 Ddt H3c2 Npl Golm2

Down-regulated or lower (214):
Grp, Abcb6, Abcc1, Abcc3, Abcc4, Acox2, Acsm1, Adat2, Adcyap1r1, Adh7, Adi1, Agrp, Alas2, Aldh3a1, Aoc1, Aox1, Aplnr, Armc3, Bach1, Bbof1, Blvrb, Bmpr1b, Bnipl, Bpgm, Bpifa1,
Bpifb1, C5ar1, Cbr3, Ccl20, Ccl5, Ccr6, Cd276, Cd300lb, Cd5, Cd79a, Cd8b1, Cdhr3, Cdhr4, Cep135, Cep70, Cfap52, Cfap53, Clec1b, Clec3b, Clec4d, Clec4e, Creg1, Csf3r, Ctsw, Cwc22,
Cxcl5, Cyp1a1, Cyp1b1, Dbp, Cr2, Dnai3, Dnajb14, Efcab10, Lbp, Elf5, Entpd5, Ercc6, Fabp1, Fads2, Fat3, Fcmr, Fetub, Fgfbp1, Fli1, Fmo3, Gclc, Gclm, Gdpd2, Gipc2, Glo1,
Glycam1, Gp2, Gpr174, Gpr176, Gpx2, Gss, Gsta1, Gsta2, Gsta3, Gsta4, Gstm1, Gstm2, Gstm3, Gsto1, Gstp1, Gsr, Gypa, Gzma, Gzmb, Hepacam, Hmox1, Hpn, Hsh2d, Idh1, Ifi44,
Igfbp2, Iglc2, Ikbkg, Il22ra2, Il2rb, Il36g, Irag2, Irf7, Itgb6, Itln1, Jchain, Kcnj10, Kcnk2, Krt85, Lama1, Lrat, Lrguk, Ly6d, Lypd2, Lypd6b, Lyve1, Map10, Marco, Mcoln2, Mdh1b,
Meig1, Mest, Mgst2, Mmp13, Mmp19, Ms4a1, Mthfd1l, Mzb1, Ncr1, Nfe2l2, Nkg7, Nkx2-1, Npr3, Nqo1, Nr1d1, Nudt11, Oas2, Oasl2, Orm2, Osgin1, Padi4, Pfdn2, Pgd, Ggt1, Pglyrp1,
Pir, Pla2g2d, Pla2g4b, Pon1, Ppbp, Prdx6, Ptgr1, Ptprc, Ptprcap, Ptprj, Rassf6, Reg3g, Rnf128, Rprml, Rsad2, S1pr5, Saa1, Saa2, Samd12, Scgb3a1, Serpina10, Serpind1, Slc11a1, Slc16a11, Slc16a12,
Slc1a4, Slc23a2, Slc25a12, Slc2a1, Slc39a4, Slc40a1, Slc48a1, Slc4a1, Slc5a3, Slc7a11, Slitrk6, Snca, Spib, Spta1, Sptssb, Srxn1, St8sia6, Stk25, SULT1D1P, Taldo1, Tent5c, Tff2, Thnsl2, Tlcd2, Tmem106c,
Tmem117, Tmem232, Tmem252, Tmem71, Tnfrsf13c, Tnn, Treml4, Trim5, Ttc9, Tubb1, Txnrd1, Ugt1a10, Vill, Zbed6
